Set: Rapamycin Heart 14 ppm GSE48043
Species: Mus musculus
Database: Enrichr library RNA-Seq Disease Gene and Drug Signatures from GEO
Study: GSE48043
Set type: genes differentially expressed between conditions of a GEO RNA-seq study
Resource: http://www.ncbi.nlm.nih.gov/geo/

Up-regulated or higher (498):
Armh4 Spata6l A1bg Abca6 Abcb4 Abcc9 Abcd2 Abcd3 Acaa2 Acaca Acacb Acadl Acadm Acadvl Acat2 Acly Aco2 Acot1 Acot2 Acsl1 Acsm5 Actn2 Adamts7 Adh1 Adig
Adipoq Adra1b Ager Agpat2 Agtr1a Alb Aldh1a7 Aldob Ambp Amph Amy1 Angptl3 Angptl4 Angptl7 Ank Ankef1 Ano10 Ano5 Antxr2 Aoc3 Apoa1 Apoa2 Apoa5 Apob Apoc1
Apoc3 Apoh Apol6 Apold1 Aqp1 Arhgef17 Arl2 Armcx4 Art5 Arxes2 Asb15 Asb2 Nat8l Atp1a2 Atp2a2 Atp5f1e Azgp1 BC067074 Bcam Bckdha Bckdk Bhmt Btbd2 Btg2 Grcc10
Ca3 Cacna1c Cacna1g Cacna1s Cacnb2 Cacng6 Calcoco1 Camk2a Cand2 Capn3 Ca14 Cat Ccn1 Cd200 Cdh2 Cdk2ap1 Cdo1 Cebpb Cenpf Ces1c Ces1d Chi3l1 Ciart Cib2 Cidea
Cidec Cimap3 Cited2 Cldn18 Clstn3 Coq8a Cps1 Cpt1b Cpt2 Crat Crispld2 Cs Cxcl1 Cxcl15 Cyp26b1 Cyp2a4 Cyp2f2 Cyp3a41a Cyp3a41b D2hgdh Dbi Dbp Decr1 Deptor Dgat2
Dgke Dhrs4 Dhrs7 Dll4 Dpyd Dsg2 Dsp Dusp1 Ech1 Eci1 Eef1a2 Eef2 Eepd1 Efnb3 Egr1 Elovl6 Eno3 Entpd5 Epas1 Ephx2 Erc1 Etfa Etfb Etfdh F2
Fabp1 Fam174b Fasn Fbp2 Fbxo21 Fdft1 Fga Fgb Fgf13 Fgg Fhl2 Fhod3 Fitm1 Fos Fzd4 Gab1 Gc Ghr Gm10076 Gm10108 Gm10359 Gm10600 GM10800 Gm12671 Gm12901
Gm12912 Gm12918 Gm13340 Gm13341 Gm13408 Gm13835 Gm14308 Gm14562 Gm15459 Gm15501 Ubb-ps Mtrnr2l7 Gm20775 Ccl21d Gm28438 Gm28661 Strit1 Gm4202 Gm4468 Ahcyl Gm4956 Gm5869 Gal3st2c Gm6136 Gm7887
Gm9800 Gmpr Gnas Gpam Gpat3 Gpd1 Gpd2 Gpr22 Gpr27 Gprc5a Gpt Grb14 Gsta3 H2az2 Hadh Hadha Hadhb Hbb-bs Hcn4 Hdac5 Hhatl Hk2 Hlf Hmgcs2 Hopx
Hp Hpd Hpx Hrc Hsd17b8 Hsdl2 Hspb6 Idh2 Ier2 Ifitm1 Ift70b Igkv1-99 Igkv12-89 Igkv3-2 Igkv4-91 Il15 Impa2 Inmt Irf2bpl Irx1 Irx2 Itga7 Itga8 Itgb6 Itih4
Jph1 Jun Junb Jup Kcnb1 Kcnj15 Kcnj2 Kcnn2 Kcnq1 Kcnv2 Kit Klc2 Klf11 Klf2 Klhdc1 Klhl38 Klhl40 Klhl41 Kng1 Kpna1 Ky Lamb2 Lamp3 Lbh Lclat1
Ldb3 Ldhd Lep Lepr Lgals12 Lgals4 Lgi1 Lgr6 Limch1 Lipe Lmod2 Aatk Lonrf1 Lrrc15 Lrrc24 Ltbp2 Macrod1 Mal2 Maob Map1lc3a Mapt Mat1a Me1 Me3 Mid1ip1
Mlf1 Mme Mmp8 Mpz Mreg mt-Nd5 Mtfr1 Mtus1 Mup15 Mup18 Mup19 Mxi1 Myh11 Myh14 Myh6 Myh7 Myl2 Myl3 Mylk4 Nadk2 Nampt Ndufb10 Ndufv1 Nfic Nipsnap2
Nnat Npnt Nqo1 Nr3c2 Nr4a1 Nrap Ntrk2 Ntrk3 Ogdh Oplah Otop1 Otud1 P2ry1 P3h4 Palld Paqr9 Pck1 Pcnt Pcx Pde11a Pdk2 Pdk4 Peli2 Per1 Per3
Pfkfb1 Pfkm Phyh Pim3 Pink1 Plec Plg Plin1 Plxnb1 Pnpla2 Pnpla3 Pon1 Ppargc1b Ppm1l Ppp1r3d Prepl Prickle1 Prkaca Prkar2b Prkce Prx Prxl2b Ptp4a3 Ptpn3 Pttg1
Pygb Pygl Pygm Pzp2 Rab11b-ps2 Rad23a Rag1 Ramp1 Rasd1 Rbfox1 Rbp4 Rdh7 Rdm1 Retn Retnlg Retsat Rgcc Rgma Rgn Rhob Rhobtb1 Ric8b Rnf8 RP23-325D10 RP23-389K5
RP24-155I9 Rpl30-ps9 Rpl34-ps1 Rpl3l Rps13-ps2 Rrad Rtn2 S100a8 S100a9 Saraf Scd1 Scgb1a1 Scgb3a2 Scn4b Scnn1a Sdhc Sec14l3 Sema6a Serpina1a Serpina1b Serpina1c Serpina1d Serpina3k Serpinc1 Sftpa1
Sftpb Sftpc Sftpd Sgca Sgk1 Sh2b2 Slc12a7 Slc1a5 Slc22a3 Slc24a3 Slc25a1 Slc25a11 Slc25a20 Slc25a42 Slc27a1 Slc27a2 Slc27a5 Slc34a2 Slc36a2 Slc6a2 Slco1b2 Smco1 Smim19 Smyd1 Sncg
Snrpn Sorcs2 Sord Spg7 Sptb Srebf1 Synj2 Taldo1 Tcap Tcea3 Hc Tesc Thrsp Tkt Tle5 Tln2 Tmem109 Tmem120b Tmem143 Tmem201 Tmem45b Tmem47 Tmem63b Tmem65 Tob2
Tpm1 Trabd2b Trarg1 Trip10 Ttr Tuba4a Txnip Ubc Ube2ql1 Ucp1 Ucp3 Ugt1a1 Vegfb Vwa8 Wee1 Wfdc2 Wfs1 Xkrx Ybx1 Ybx2 Yjefn3 Ywhag Zfp36

Down-regulated or lower (495):
AC149090, Acta1, Acta2, Actb, Actc1, Actg1, Actr2, Actr3, Ahnak, AI314180, Akr1a1, Aldoa, Ank1, Ankrd1, Ankrd23, Anxa2, Aplp2, Apoe, App, Appl2, Arf1, Arhgef12, Arpc1b, Art3, Asph,
Atp1a1, Atp1b1, Atp5f1a, Atp5f1b, Atp5f1c, Atp5mc1, Atp5mc3, Atp5mf, Atp5mg, Atp5mk, Atp5pb, Atp5pd, Atp5po, B2m, BC005537, Bdh1, Bgn, Bmp10, Bnip3, Bpifa1, Bsg, C1qa, C1qb, C1qc, C1s1,
C3, C4b, Calm1, Calm2, Calr, Calu, Canx, Capza2, Casq2, Ccdc80, Ccl6, Ccl8, Ccn2, Ccnd2, Ccng1, Ccser2, Cd34, Cd36, Cd74, Cd81, Cdc42, Cdv3, Cenpb, Cfh, Cfl1,
Chil3, Ckmt2, Clic5, Cltc, Clu, Col1a1, Col1a2, Col3a1, Col4a1, Col4a2, Coro6, Cox5b, Cox6a2, Cox6b1, Cox6c, Cox7a2, Cox7b, Cox8b, Coxfa4, Cp, Cryab, Csde1, Csf1r, Csnk1a1, Csrp3,
Cst3, Ctnnb1, Ctsa, Ctsb, Ctsc, Ctsd, Ctsl, Ctss, Cxcl12, Cxcl13, Nopchap1, Dcn, Ddx17, Ddx3x, Ddx5, Dennd5a, Des, Dkk3, Dld, Dmpk, Dnaja2, Dnm1l, Doc2g, Dpt, Dst,
Dstn, Dynll2, Ecm1, Eef1a1, Eef1b2, Eef1g, Ehbp1l1, Ehd4, Eif3a, Eif4a1, Eif4a2, Eif4g1, Eif4g2, Eif5, Emp1, Enah, Eng, F13a1, Fbln2, Fbn1, Fbxo40, Flna, Fn1, Fstl1, Fth1,
Ftl1, Fuca2, Fxr1, Gapdh, Gas6, Gbp4, Gbp6, Gdi2, Ghitm, Gja1, Glul, Gm10275, Gm10288, Uba52rt, Gm15500, GM15662, Gm29216, Gvin2, Gm42927, Gm5641, Gm7336, Gm7536, Gm8113, Gvin4, Gm9843,
Golga4, Gpc1, Gpx3, Gpx4, Grn, Gsn, Gvin1, H2-Aa, H2-D1, H2-Eb1, H2-K1, H2-Q4, H2-Q6, H2-Q7, H2-T23, Hba-a1, Hba-a2, Hdlbp, Heg1, Hnrnpa2b1, Hnrnpa3, Hnrnph1, Hnrnpk, Hnrnpu, Hsp90aa1,
Hsp90ab1, Hsp90b1, Hspa5, Hspa8, Hspa9, Hspb8, Hspd1, Hspg2, Huwe1, Idh3b, Ifi203, Ifi27l2a, Ifitm3, Igfbp4, Igfbp5, Igfbp7, Ighm, Igkc, Igkv14-126, Iigp1, Il6st, Immt, Itgb1, Itm2b, Ivd,
Ivns1abp, Jak1, Kcnj3, Kif1c, Kif5b, Lamp1, Lamp2, Laptm4a, Laptm5, Lars2, Lcp1, Ldha, Ldhb, Lgals1, Lrp1, Lrrc2, Ltbp4, Luc7l2, Ly6e, Ly6a, Lyz2, Macf1, Map7d1, Mat2a, Mb,
Mbnl1, Mcl1, Mdh1, Mdm4, Mgp, Mlec, Mpc1, Mpeg1, Mrc1, Msn, mt-Atp8, mt-Co2, mt-Co3, mt-Cytb, mt-Nd1, mt-Nd2, mt-Nd3, mt-Nd4, mt-Nd4l, mt-Nd6, Mybpc3, Myh9, Myl1, Myl12a, Myl4,
Myl6, Myl7, Mylk3, Myo18b, Myom1, Myom2, Myoz2, Naca, Nceh1, Ndrg4, Ndufb9, Ndufs1, Ndufv2, Nebl, Nedd4, Nexn, Nfe2l1, Noct, Npc2, Npm1, Nppa, Nppb, Npr3, Nrp1, Nucleolin,
Nudt4, Oat, Ogt, Oxct1, P4hb, Pabpc1, Pafah1b1, Pam, Pcp4l1, Pde4dip, Pdha1, Pdhb, Pdhx, Pdia3, Pdia6, Pdlim5, Pecam1, Pfkfb2, Pfkp, Pfn1, Pgam2, Pgk1, Picalm, Gpi1, Pkm,
Popdc2, Postn, Ppfibp1, Ppia, Ppp1cb, Ppp1r3c, Prdx1, Prkar1a, Prune2, Psap, Psme4, Ptgds, Ptma, Ptp4a2, Ptpn11, Ptprc, Qki, Rab7, Rack1, Rap1b, Rbm39, Retnla, Rgs5, Rnase4, Rnf213,
RP24-560O24, Rpl10-ps3, Rpl10a, Rpl13, Rpl13a, Rpl17, Rpl18, Rpl18a, Rpl19, Rpl21, Rpl23, Rpl23a, Rpl24, Rpl26, Rpl3, Rpl30, Rpl32, Rpl34, Rpl35a, Rpl4, Rpl41, Rpl6, Rpl7, Rpl7a, Rpl8,
Rpl9, Rplp0, Rplp1, Rps10, Rps11, Rps12, Rps14, Rps15, Rps15a, Rps16, Rps17, Rps18, Rps19, Rps21, Rps24, Rps25, Rps27, Rps27a, Rps29, Rps3, Rps3a1, Rps4x, Rps5, Rps6, Rps7,
Rps8, Rps9, Rpsa, Rragd, Rsrp1, Ryr2, S100a1, Samhd1, Sar1a, Scn5a, Scp2, Sdc3, Sdcbp, Sdhb, Selenop, Serbp1, Serf2, Serinc1, Serinc3, Serping1, Serpinh1, Sf3b1, Sh3bgr, Slc25a4, Slc25a5,
Slc38a2, Slc38a6, Slc6a6, Slfn5, Slk, Slmap, Sln, Smg1, Smpx, Snrnp70, Snx5, Son, Spag9, Sparc, Sparcl1, Sptan1, Sptbn1, Srl, Srrm2, Srsf3, Srsf5, Ssr3, Stab1, Stat1, Sucla2,
Svil, Tfrc, Tgm2, Tgtp2, Timp2, Timp3, Tln1, Tm9sf3, Tmem72, Tmsb4x, Tnnc1, Tnni3, Tnnt2, Tns1, Tnxb, Tpi1, Tpm3, Tpm4, Tpr, Tpt1, Tpt1-ps3, Trak2, Trf, Trim72, Trip12,
Trp53inp2, Ttn, Ubb, Ubr5, Ucp2, Ugp2, Uqcrc2, Uqcrfs1, Uqcrh, Vcp, Vegfa, Vim, Vwf, Wdr26, Wnk1, Xdh, Xirp2, Ywhaz, Zbtb20, Zfp106
